# GW-9508

Organism: Homo sapiens
Source: Enrichr library LINCS L1000 Chem Pert Consensus Sigs
Set type: genes differentially expressed after treatment with a drug or compound
Resource: https://maayanlab.cloud/sigcom-lincs/#/Download

Up-regulated or higher (247):
SUMO3, CD300A, DACH1, RAPGEF5, PODXL, AXL, AKT3, TLR7, AGT, ADORA2B, TAGLN, DUOX1, CD200, PWP1, PPT1, COG2, CNPY3, SEMA4C, NUCKS1, RBM26, C7, GAP43, PID1, F2R, BGN,
LEFTY1, BCAT1, EIF3E, FEZ1, CCNA1, SFPQ, GGH, SERPINA6, S100A2, SLC2A1, LTA4H, TAGLN3, ITGB2, CCR2, HAMP, ADA2, SNRNP40, MEIS1, FCER1G, SNX7, TNS3, PLN, TSPYL4, SAMHD1, ZIC1,
PDGFA, SYT1, TFPI2, MICAL2, NEUROD1, SERPINB9, VOPP1, MXRA5, TNFAIP2, DPYSL3, GPM6A, CFAP298, ACTG2, GGCT, CSPG5, JCHAIN, CD302, RASL11B, CD93, CRHBP, RIMS3, FERMT1, ARL4A, TRIM36, CD4,
AMIGO2, RIDA, LGR5, PTH2R, HNRNPM, PSTPIP2, DUOX2, SPRR3, YTHDF1, CDCA4, MRPL15, HAL, EOGT, DDX21, BEX1, ZC2HC1A, CDK4, VSNL1, FGL2, ITGA8, S100A12, CRK, TLR4, RBBP8, FGG,
IL1RN, YWHAB, S100A7, SNRPE, SCO2, GPX2, S100A8, ALDH2, AIF1, RAB4A, PIPOX, S100A9, CD14, EIF5A, CXCL11, NRN1, USP7, PTGS2, RGS4, CCT2, UCHL1, SLC35G2, PPA1, RTN1, PLAC8,
KRT13, CIAPIN1, NAP1L3, FRZB, RNASE6, MOXD1, XPO7, ACTA2, ADAM19, ZNF423, SLC47A1, ANO1, CX3CR1, RRS1, ALCAM, CYP26B1, NCF2, CDH2, LMO2, PRPS2, WIF1, IFNAR1, DACT1, AP1S2, UBE2G2,
PPIF, CYP4B1, CCR1, HPGD, CLEC7A, SV2A, TMEM47, AQP9, STK38L, MSX1, PARM1, TUBA4B, AKIRIN1, ID3, MSLN, NAAA, CDO1, ODC1, SERPINA1, NUDT15, ATG3, FABP7, PAK1, NLGN4X, HSD11B1,
NR2F6, RBP1, EIF4E2, MS4A6A, SCGB2A1, PKIA, CD48, SLPI, ID1, CD1D, LRRC17, NGRN, TMEM176B, CXCL9, ESR1, SERPINA5, VRK1, TXNDC9, EGR2, TSPAN8, IRAK3, GIMAP4, TCEAL2, MARCKS, ALDH5A1,
STON1, CTSS, NID1, IL13RA2, APOBEC3A, CFI, MARCKSL1, MED6, SLC7A7, HDAC9, ASPN, PSMD11, HPRT1, APOH, MAB21L1, CYBB, DKK1, CDC42SE1, ANXA5, BEX3, PTPRN2, HSPA1A, INAVA, ACKR3, STEAP3,
LMCD1, HLA-DQB2, CXCL10, NOD2, ZFPM2, LCP1, CP, ANXA1, LST1, GBP1, HLA-DQA1, U2AF1, TLR2, INA, LAMC2, TLR5, DMD, ID4, MNDA, LYZ, LSM5, CYP39A1

Down-regulated or lower (246):
AKAP17A, DNAJB9, OSBPL10, CKS2, SEMA3C, KLHDC10, GDF15, S100P, INPP4B, DDIT3, FBN1, STK39, LTF, IDI1, FOXO4, GOLM1, ANPEP, XYLT1, MME, SCD, MYO1D, SI, TSPAN13, MYH9, EHF,
DEPTOR, RNH1, IRS2, CXCL1, PTBP3, CCDC86, CTNNA1, EDEM1, LSS, PEG10, PDE2A, PIK3IP1, CLIP2, ASNS, CAMK2N1, HOXC6, CCNG2, NFIL3, ASPH, MICAL1, LRP10, UGCG, ABHD17A, TGFBR2, CHP1,
MID1IP1, HIP1R, UBA1, POLR2A, TTN, SCUBE2, CD19, HERPUD1, CD22, SFRP1, IGFBP2, ZNF586, YPEL5, RABGAP1L, TNNI2, AMDHD2, PDK4, SELENOP, RAB38, NT5E, BLNK, ADAMTS1, CHMP2A, VEGFA, ASMTL,
COBL, PMP22, TMEM41B, E2F2, TPD52L1, SPINT2, RABAC1, ABL1, GYS1, ARPP19, ESYT1, KLK5, KDELR3, MGLL, PRSS8, TIMP3, UTRN, USP48, HMGCS1, WASHC4, MRTFB, KLHL24, NNMT, COG5, MAP7,
SRRM2, PERP, ADAM10, CLDN4, ERBB3, ASS1, ME1, ADIPOR2, NPY, KDELR1, LHPP, RSRP1, CTNND1, MAOA, WSB1, MAGEB2, TMT1A, ADCY9, ZNF91, PTP4A1, NDRG1, TM7SF2, ARHGAP29, MGAT4A, TSPYL2,
SC5D, ELL2, OGT, BACH2, NID2, EEIG1, INSIG1, FXR1, SPRED2, SLC16A6, SAV1, LGALS8, ASAP2, RTN2, IFRD1, AGTR1, TXNIP, NQO1, HOXC10, SCD5, MAN1A1, BNIP3, HMG20B, ACSL1, MBOAT7,
TECR, WASF2, BCL7A, SNED1, TCTA, AUH, CYBRD1, CA12, GALNT3, PTOV1, PILRB, CD164, MSMO1, RAB40B, LOX, TNNT1, BCR, CAVIN2, P2RX5, KLK6, ZSWIM8, GOLGA8A, MYOT, POLR2L, COLEC12,
DDIT4, ENPP2, GNA11, ZKSCAN1, AKAP9, CYP51A1, CDK6, PLCG2, ZNF83, TFF1, GAS6, AZGP1, TARP, HBP1, AHNAK, TCL1A, TFF3, TTC38, ALG13, ABCA2, TGM2, EPAS1, ATP2A3, CAPG, TRIB3,
ABCC4, CD79B, GNG7, IGF2BP3, NBL1, RBL2, WIPI1, CYP1B1, TGFA, PRG2, FIS1, ABCB1, PHLDA2, CD81, ITGA6, TRRAP, IPO13, RHOB, GSN, CXCL8, CAPN3, SIDT2, DAB2, TBX3, RYBP,
STAT6, CLDN7, GALNT7, HMOX1, LRP5, CCNB2, CD79A, PYCARD, BTG1, FBN2, MB, FXYD3, NDUFAF3, LIMA1, ANKRD12, JUP, NEU1, TFPI, NRP1, PNKP, OGA
